ALPG
Homo sapiens, Harmonizome dataset LINCS L1000 CMAP CRISPR Knockout Consensus Signatures

alkaline phosphatase, germ cell (NCBI Entrez Gene Database, 251)

Link: https://ncbi.nlm.nih.gov/gene/251
Set type: gene perturbation
Association: gene-gene associations by differential expression of gene A following perturbation of gene B
Measurement: gene expression by L1000 assay

Increased expression (250):
XIC, S100P, CSTA, AQP3, RB1, SERPINB3, CD9, S100A2, TCN1, CA2, ZNF185, CD59, SLPI, CLU, FXYD3, LTF, BIRC3, HMGCS2, TRIM29, MAL, S100A7, AKR1C2, NNMT, S100A9, S100A8,
AKR1C1, SERPINB4, KLK6, TACSTD2, TTN, MB, KRT13, PI3, KRT15, WNT5A, IL1R2, VNN1, RCBTB2, NEBL, GPI, GPRC5A, CAV2, NUSAP1, NELL1, UGT2B28, KRT17, CST7, SERPINB5, ALCAM, BBOX1,
EFEMP1, AKR1C3, CAMK2N1, SRGN, MEF2C, IGFBP4, ANPEP, PSME1, LY6D, NFKBIE, COG7, CLDN10, GARRE1, KRT14, VCAM1, WFDC2, HEY1, THBD, GPX2, MSMB, ID3, ZNF395, ADIRF, SPRR3, FAM107A,
TNNC2, NIPSNAP1, SLC4A4, EZR, SLC6A8, GMDS, TNNI1, GOT1, MNAT1, TXNDC9, SERPINB2, PUDP, HBB, CHMP4A, GALNT14, CLCA2, CDK14, MYBPC1, CETN2, NSDHL, CIB1, PPP1R3C, GBA3, TMEM14A, MYL1,
TSPAN1, RTCB, RHCG, POLE2, SPRR2B, BICC1, CST6, DDIT4, MYBPC2, PLCB1, MYB, SERPINA1, TNNC1, CCL17, SMC1A, SGK1, YBX3, AUTS2, SCEL, AKR1B10, MYOF, RAD23B, FHOD3, HSPA6, APOLD1,
TGFBR2, LCN2, ALDH1A1, SLC3A1, TLR4, GZMA, PDZK1, KCNJ15, PACSIN2, DUOX1, CXCL1, SELE, UBE2E3, MPZL2, IRF6, TPD52L1, SRD5A1, SNCAIP, KHDRBS3, HOMER2, RASGRP1, CSTB, CRP, ABLIM3, ANXA2,
ECHS1, HSPB6, SLC22A4, LGALS4, PRG2, SERPINB6, ADGRG6, UPK1B, TMEM47, EIF4A3, EGLN3, GDI2, IDI1, BCAR3, IER5, CYP3A5, MAPKAPK3, KRT5, DEFB1, SYNGR2, HTRA1, CHMP6, SLC4A1, FXYD2, TNFAIP3,
NPY, ACO2, DUSP22, CRELD2, NR2F2, EIF6, TRIOBP, MFAP2, PRMT5, SNRNP25, MRTFB, H2AC6, CSRP2, SOSTDC1, CRYBG1, CISH, KLK8, ACP6, CHP1, NOLC1, SPRR1A, PLCG2, MYL2, PPP1R7, ADH5,
ASB13, SLC27A2, BIN1, LTBP1, NGRN, ACOT7, CYB5R1, CKM, FGGY, FOXG1, STOML2, NRCAM, FMO1, SEMA3A, SH3TC1, FASN, ADH1C, PRMT1, CFDP1, PSCA, CALML3, RARRES1, MYH2, SPINT2, PLXNA1,
SPRR1B, LIMCH1, KLHL41, NUP93, ACTA1, STYXL1, RIPK4, FABP7, GZMB, ADAM28, DPYS, TARBP1, CCL20, NPAS2, KRT23, ACVR1B, SDC4, MYL11, ATP2A1, NEDD9, APEX1, MTG1, DYNLL1, MYOZ2, NEAT1

Decreased expression (249):
RPS4Y1, EIF1AY, KDM5D, GNAS, DDX3Y, CASP10, PCP4, IFI44L, ISG15, IFI6, OAS3, ACOT9, ASS1, MX1, TENT5A, CD99, TLCD3A, STK10, APOD, PEG3, RSAD2, ACTB, NKX2-1, USP9Y, OAS2,
CRABP1, IFIT1, HERC5, IFITM1, TNFAIP6, IFI44, CADM1, MFAP5, SFTPB, CHGB, VAMP1, ENPP1, SELL, KCNS3, PRKCB, CD300A, LY6E, TGFBR3, SFTPA2, IL6R, SCAF4, FAM110B, BEX1, PLAAT1, PFN1,
GOLGA8H, SGCG, SPON2, TTTY15, LMO3, TMSB15A, ZBTB20, MAN2A1, XAF1, MXRA5, APLP2, LSM5, PRDX4, PHIP, PLCXD1, OAS1, INSR, RNASE1, STK26, RAP1GAP2, ZNF589, CSAD, GYG2, AMPH, SV2C,
HSD17B6, ESR1, ANKRD11, BEX3, PLXNC1, CXCR4, GSDME, INSM1, PCSK1, CDK5R1, CXCL10, PPP1R13B, LAMP5, SEZ6L2, OLFM1, KANK1, MINK1, SIRT3, MYBL1, CPE, NPTX2, CTSZ, MT1E, CEP15, TNFSF4,
NLGN4X, USP18, ZNF43, MEN1, PPM1B, SELENOP, PLS3, ZNF91, CTH, THOC2, ZDHHC11, IL13RA2, TCEAL2, CPVL, SEC62, MAPKAPK5, NLGN4Y, NKX2-2, FEZ1, TMEM255A, ZNF281, RIGI, NSG1, LRP8, MFHAS1,
IFIT3, POLI, CNOT2, MED13, TIMM22, CHI3L1, ASCL1, LOC283683, MX2, NAP1L3, DPYSL3, GPRASP1, IFITM3, MAST2, ZNF83, SRC, MSX1, ATRX, HERC6, SLC30A1, FCER1G, CREBZF, ZFPM2, RORA, NUP210,
MT1M, MT1H, TRIM44, RBM26, INAVA, DPP8, MTF2, SNX10, TAOK3, CTNNB1, GAP43, REEP1, VCL, PTCH1, MT2A, DEGS1, SALL2, IKZF1, GNA14, DIRAS3, ATP5F1E, NEUROD1, SDC3, LSP1, SNHG14,
DNAJB14, DNAJC12, LDOC1, ZMYM2, SLC75A1, KCNAB1, PPP2R2B, COL10A1, TRIM22, SRSF10, FAM30A, PCNA, RASA4, HNRNPH1, XYLT1, ARMCX3, PIGG, SLCO3A1, ZZEF1, ABHD3, TRA2A, PIAS1, TICAM1, MARCKSL1, SLC35G2,
DENND5A, ADI1, GPC4, USP32P2, SLC46A3, FAXDC2, PDGFD, NCAM1, DUT, PPP1R17, CUX1, ELAPOR1, PCDH8, LAMP3, SAMD4A, SLC1A3, SLC20A1, CTSK, KCNN2, ITGB2, IFI27, CACNA1A, POTEKP, ATP5ME, CORO2A,
STX4, KDR, IFIT2, ITM2A, MXRA7, PIN1, STAG2, GLS, GUSBP3, RNF144A, MAP9, ENGASE, ARID1A, EPB41L3, CXADR, KLHL3, U2AF2, RSF1, PHF20, CFD, ABCA8, PDGFC, PPP4R3A, TCTA
